Organism: Homo sapiens
Source: CM4AI KOLF21J CRISPRi Gene Perturbation Atlas, Harmonizome

Up-regulated genes (219):
ABCA4, ACADL, ACSL5, ACTL10, ACTR3C, ADAM2, ADAT1, AMY2B, ARAP3, ARR3, AWAT1, B3GNT6, BACH1, BNIP1, BRCA2, BRCC3, BRIP1, BTBD19, C19orf38, CAPNS2, CCDC195, CCR8, CD300E, CHRM1, CHRNA1,
CHRND, CIDEA, CIMAP1B, CLDN22, CLDN23, CLRN1, CNTN5, CPLX4, CSF3, CSF3R, CTAGE15, CTSW, CTXND1, CTXND2, CXCL1, CYP24A1, CYP4B1, DDX25, DIPK2B, DLK2, DNAJC15, DNASE1L2, DNASE1L3, DRC1, DRC7,
EDDM3B, EML1, ENDOU, EPX, ESAM, EVA1C, EVI5, EVPLL, F2, FABP1, FAM180A, FAM186A, FBXO47, FBXW2, FBXW8, FGFBP1, FRMPD1, GARIN1A, GAS2L2, GATA2, GNAT2, GOLGA6L4, GP1BB, GP5, GPR132,
GPR55, GREM1, GRHL3, GSTT4, H2BK1, HABP2, HEATR1, HES7, HMGXB4, IBSP, IL19, IL36G, IL9R, INMT, ITGA3, ITGB3, ITGB7, ITGBL1, ITIH3, KCND3, KIF11, KLHDC1, KLHDC10, KRTAP3-2, LEUTX,
LGR5, LIMS4, LIX1, LRRC14B, LRRC24, MAB21L1, MEIS1, MKRN3, MMRN1, MPP7, MRRF, MS4A4A, MSH4, MTNR1B, MYL3, MYO10, MYOT, MYPN, NCAN, NCAPG2, NKAPL, NME4, NPIPB5, NRN1, NUP93,
NUPR1, ODC1, ODF1, OR4F17, OR51A7, OR56A4, OR5P3, ORM2, OTOG, OTP, PACSIN1, PCDHB1, PDYN, PELI2, PENK, PFKFB4, PIK3R6, PKP1, PLEKHG7, PODN, POLG, PPP1R27, PRG2, PRG4, PRPH,
PSG3, PTCRA, PTH1R, PTP4A1, PTPN20, PTPRM, PXMP4, RABAC1, RASGEF1B, RBP7, RFC4, RLN3, S100A5, SAG, SART1, SBK3, SCG2, SCML4, SCN2B, SCRT1, SEC31B, SHKBP1, SHOX2, SIDT1, SLC17A8,
SLC25A31, SLC30A7, SLC31A2, SLC35D3, SMARCE1, SMIM31, SMLR1, SNX24, SPATA3, SPEM1, SPMAP1, SRGN, ST6GALNAC2, STXBP3, SYCE3, SYCP1, TAF6, TAF7L, TBX20, TBX4, TCAF2, TCN1, TECRL, TEX29, THEMIS,
TMEM271, TMEM52B, TTC9B, TTLL13, TWIST1, UPK1B, USP17L7, VNN2, VWA7, WEE2, WFDC8, XAGE3, XPNPEP2, ZBED8L, ZNF17, ZNF236, ZNF280A, ZNF705A, ZNF771

Silenced gene: SMIM10L2B
